Organism: Homo sapiens
Source: Harmonizome dataset GEO Signatures of Differentially Expressed Genes for Gene Perturbations
Set type: gene perturbation
Association: gene-gene associations by differential expression of gene A following perturbation of gene B
Measurement: gene expression by microarray

Increased expression (184):
AGRP, ALOX12B, AMZ2P1, ANO8, ARFGAP2, ARHGEF7-AS2, ATP6V0C, ATP7A, BEST2, BFSP2, BLOC1S2, BOD1, BTBD17, BTBD2, C19orf48P, CABLES2, CANX, CAPN12, CCND2, CDH9, CES4A, CFHR4, CFI, CIBAR1, CISD1,
CLEC14A, CNGA3, CNIH3, CNP, CNR2, CST5, CTDP1, CXXC5, CYYR1, DCAF12L1, DCUN1D5, DERA, DFFA, DPH6-DT, DRC4, DTX2, EDA2R, ENPP7, EOLA2-DT, EPS15L1, ESX1, FABP7, FAM167B, FAM66D, FCER1G,
FEM1B, FGFBP1, FLJ37201, FLJ46875, FMC1, FRAT2, FREM1, GGTLC1, GRK2, GSPT1, H2BC5, HHCM, HKDC1, HOXA1, HYAL4, IFRD1, IGLV4-3, IQGAP3, KCNJ2-AS1, KCNJ8, KRAS, KRTAP4-11, KTI12, LEP, LINC00311,
LINC00668, LINC00942, LINC01281, LMX1B, LOC100287808, LOC100289061, LOC100289098, LOC101927870, LOC101929123, LOC101929224, LOC284837, LOC286177, LOC400655, LOC51145, LOC646484, LOC729506, MACO1, MAP3K8, MEAF6, MEIG1, MIEN1, MIER2, MIR3663HG, MLX, MRPL48,
MYBL2, MYH7, NKRF, NPBWR1, NSFL1C, OCM2, OFD1, OLFM2, OOEP, OTOS, OXSR1, PCED1B, PDZD11, PF4, PHLDB2, PIAS2, PIP5KL1, PKD2L1, POFUT4, POLE4, POTEM, PRB4, PRO2214, PRSS2, PSCA,
PSEN2, PTGER4, RADIL, RBM7, RBPMS2, RGS7BP, RINT1, RIPOR1, ROBO2, RPL14, RPS6KC1, RSPO1, SAFB2, SFTA3, SIGLEC8, SLC16A8, SLC25A10, SLC5A2, SNAP91, SNX1, SPRN, SRBD1, SRRD, SUDS3, SULT1B1,
TAS2R5, TDRG1, TEN1, TEPSIN, TEX2, TGFA, THRAP3, TMCC2, TMED5, TMEM115, TMEM161B-DT, TMEM183A, TMEM255B, TOR1AIP1, TRABD2B, TRIM33, TSLIG1, UVRAG-DT, VIPR1, VTI1B, WDR76, WIPI2, YBX1, YTHDF3-DT, ZBTB48,
ZMYND12, ZNF175, ZNF232, ZNF34, ZNF564, ZNF700, ZNF844, ZNF92, ZXDA

Decreased expression (286):
ABHD2, ACRBP, ADAMTSL2, AGO4, ALG10, AMIGO2, ANKRD1, ANO2, ANO9, AP3M1, APOE, ARC, ARHGDIG, ARHGEF16, ARL13B, ASH2L, BCL2, BCL6B, BEND3, BMPR1A, BMS1P1, BOLA1, BORCS8, C2CD5, CA4,
CACNB2, CATR1, CCDC163, CCKAR, CCN5, CD81, CDC42EP4, CDK20, CER1, CERNA1, CFAP45, CGA, CLC, CLYBL-AS2, CNN2, CNOT11, COMMD9, COPS2, COQ10A, CPA4, CRB2, CRISPLD1, CSNK1D, CTNNBIP1, CWH43,
CYP7B1, DAO, DDC-AS1, DDRGK1, DDX4, DMBX1, DUS3L, DUSP5, ECHS1, EIF2A, EIF3C, ELOA3P, ENOPH1, EP300, EPN1, ERVW-1, ETNK2, F13B, FAM171A1, FAM228A, FAM78A, FBP1, FBXW11, FGF13-AS1, FGF17,
FGG, FLJ30679, FLJ40288, FN1, FSHB, FUZ, FXYD6, GABARAP, GALNT13, GAPDHS, GASK1A, GORAB, GPN1, GPR45, GPR84, GPR88, GTF2H3, GTF2I, GUCY1B2, H2AC16, H2BC4, HOXD12, HS3ST3B1, HSPA1L, HSPB8,
IFI27L2, IFI35, IFT70B, IGKV3-20, IL18, IL1RAPL2, IRF2BPL, KCNA10, KCNJ15, KCNK5, KIAA0825, KLK1, KRT37, L3MBTL3, LAMTOR2, LDHAL6B, LEFTY2, LEMD2, LGALS13, LILRA4, LIMA1, LINC00307, LINC00574, LINC00656, LINC00839,
LINC00892, LINC01252, LINC01393, LOC100128843, LOC100133130, LOC100310756, LOC100507477, LOC101926928, LOC101927040, LOC101928682, LOC101928700, LOC101928988, LOC101929064, LOC101929505, LOC101929524, LOC102606465, LOC283112, LOC286009, LOC400464, LOC441167, LOC441528, LOC653602, LOC728061, LPAR5, LRFN3,
LRRC46, LY6H, LYPD4, LYRM7, MAP1B, MEA1, MEG8, MIOS, MIR4296, MMP24, MMP24OS, MRPS2, MRTFB, NACA2, NAE1, NARF, NBPF8, NCBP2AS2, NDP, NDUFA8, NDUFA9, NDUFB6, NEK2, NEU1, NNT-AS1,
NOB1, NOP10, NPDC1, NR1D2, NR3C1, OLFML3, OPN3, OSBPL8, OXCT1, PAX4, PCDH15, PCDHB15, PCOLCE-AS1, PCP4, PIK3CG, PIP4P2, PLAG1, PLCL2, PLPP2, PLPP6, POLR3GL, PPP2R3B, PROK1, PROS1, PRPSAP1,
PRR19, PRSS1, PRSS50, PRTG, PTGES, PYCARD, RBX1, RCC2, RCHY1, RDH12, RFPL2, RHOQ, RMI1, RNF121, RNF168, RNF182, RPA4, RPF1, RPL10A, RPL36AL, RPLP2, RRAGB, RSPO4, RTBDN, S100A3,
S100A5, SACK1E, SAMD15, SASS6, SCNN1D, SEC23IP, SEMA4D, SGCE, SH3RF3, SIDT1, SLC16A3, SLC25A26, SLC27A4, SLC35A4, SLC35E3, SLC5A8, SLC7A6, SLITRK1, SMIM31, SMYD5, SPANXC, SPMIP11, SSR4P1, STATH, SULT1C4,
SYNE4, TAAR3P, TAS2R16, TAS2R3, TAS2R9, TBC1D23, TDRD9, TENM2, TENT2, TEX19, TMEM100, TMEM150A, TMEM161A, TMEM200B, TREML3P, TRIM62, TRMT112, TRPA1, TRPC5OS, TSPYL5, TTC6, TUBA8, UHRF1, UNC13D, UTP3,
VENTXP1, VPS25, VWA8, WDR87, ZDHHC5, ZNF180, ZNF197, ZNF319, ZNF367, ZNF705G, ZSWIM8-AS1

Gene set: c-MYC_KD_GDS2526_112_human_MCF-7 BREAST CANCER cell line
Study: GDS2526
Link: http://www.ncbi.nlm.nih.gov/geo/query/acc.cgi?acc=GDS2526
